CPC019 MCF7 24H-BRD-K93127801-10.0
Homo sapiens, Enrichr library LINCS L1000 Chem Pert

Set type: genes differentially expressed after treatment with a drug or compound
Resource: https://clue.io/

Up-regulated or higher (47):
CLN5, CARMIL1, GTPBP8, INVS, NR0B2, JAG2, LSM14A, BMP7, GFAP, DICER1, MISP, COLGALT2, CPSF7, DNAJB4, BNIP3, SLC39A4, PECR, RELB, AASS, USP14, AKR1C3, KDM4C, MTCL1, BMAL1, BBX,
PDK3, APRT, CDC20, UGDH, ACSBG1, FERMT2, AK2, CEND1, GHR, CAPRIN1, CCDC144A, CDH15, ADH5, NVL, MARS1, CREB3L1, ATP6V0E1, DPT, APOE, NR2E3, ATG9A, PLS1

Down-regulated or lower (8):
ANKRD36BP2, ASGR2, CASP6, DDX19A, DUSP4, GRM1, ITCH, PTMA
